# A549 TAZEMETOSTAT 100NM 24H

Organism: Homo sapiens
Source: Enrichr library Sciplex Drug Perturbation Signatures 2025
Set type: genes differentially expressed after treatment with a drug or compound
Resource: https://jaspar.elixir.no/

Up-regulated or higher (500):
AMBRA1, OFD1, TOM1L2, SLC39A6, ILF2, PDGFD, RUVBL2, ZNF217, CTSD, EFCAB14, CAB39, U2SURP, FHIT, SCFD2, WWOX, PRKD1, LCOR, PGRMC2, HIBADH, ROCK2, APLP2, LMAN1, SBNO1, CSNK1A1, TM9SF3,
SUMF2, KATNIP, CPSF6, PTDSS2, CYP2S1, IGFBP4, IPO9, BBX, ARL2BP, PATJ, PHACTR2, ARPC5, ACTN4, ZSWIM5, SEL1L3, PRRC2C, DNAJA1, MBTPS1, NCAPD2, S100A6, XRN2, BZW2, KIF24, SCAF8, CDCA2,
LEPROTL1, MARCKS, PIAS1, HSP90AA1, LARP4B, SMG9, PTGES3, CCNY, MTIF2, RSL1D1, ATP6V0A1, PPP3CA, CHD9, RINT1, TPD52L1, TBC1D4, WWC2, CNOT1, SMAD4, PPP6R3, EXO1, CHORDC1, YWHAB, AOPEP, TAF12,
MRPL30, TSC2, NFATC2IP, FAM168A, SPPL2A, ARHGAP12, LRP10, SHQ1, RASAL2, PRPSAP2, PEX14, CDK13, THSD7A, CNTN1, ATG9A, ZNF346, RPLP2, SLC1A5, LARS2, ATP2B1, GPATCH2L, GALNT15, MESD, CSDE1, DGKG,
LSM5, PLD5, PLCE1, ERMP1, CELF1, UGDH, BRCA1, MYO5A, OPHN1, PEPD, RBMX, HOOK3, RBFOX2, KIAA0319L, SPINT2, PRPF40B, PLPP1, TRAM1, SYTL2, TASOR2, CD81, RPL3, ADCY8, PLOD2, DST,
HUWE1, RSL24D1, SFMBT2, PRPF40A, PHGDH, AKR1C1, MBOAT7, CCND3, DNA2, AKR1C2, CGGBP1, WASHC5, KIF2A, SLC4A2, GDNF, TRAP1, POTEF, CCT2, DDI2, CEACAM6, ANKS1B, SYNE2, KDELR1, SLIT3, PAWR,
UBL4A, RESF1, KIF3B, ZC3H13, ATRAID, UCHL1, AP3B1, TMC5, PTPRK, STAT3, PLEKHA7, SYT1, GPAA1, NCBP3, RNPS1, AUTS2, SH3PXD2B, CALM2, ELAVL1, METTL8, LGR4, NEBL, NFE2L1, SYTL4, FLNA,
EIF2S3, GAN, TBL1X, S100A4, CST3, GOLIM4, BAIAP2L2, FBXO17, PKM, TMEM248, MBNL1, ST3GAL1, KDM6A, NFIB, SOX9, PPP1CA, FOXK2, TPI1, LGALS3BP, HERC4, EIF3K, HIF1A, TAOK1, PON2, MISP,
FTL, ATP8B1, UBLCP1, DBI, RPS6, CASK, TANC2, CDR2, TENM3, SCARB1, CLU, FRMD3, IGFBP3, FAM222B, EIF3B, PTPN3, CHEK2, ST3GAL2, MTDH, RAI14, PHRF1, CEP128, ITFG2, CDC42BPA, VCP,
NTS, KRT8, UQCRH, POC1B, KRT18, FZD7, ACTR3B, GPX2, SPECC1, PABPC1, GPS2, ANKIB1, LCMT1, EMC7, BICD1, ID1, MAML2, ALDH1A1, TOB1, TLL1, ANAPC16, STAT6, MGAT5, KIF3C, ERCC4,
TBCD, COX5B, CTCF, NOVA1, CPQ, PDE3A, KTN1, LMAN2, TRNP1, HMGB1, LAMC1, FNBP1, CADM2, EMP2, ATP2A2, SEMA3C, ATP1B1, AGAP3, SUPT6H, PIGM, MACROD1, UBR5, LANCL1, CATSPERB, CACNA1D,
PPIB, EIF5AL1, GNPDA1, AGR2, GPHN, SIPA1L2, FKBP2, CEP120, CCT3, CLIP2, NUMBL, MCM6, EXOSC1, CPSF2, MRPS18B, SQLE, RSRC1, CD151, ST6GAL1, TUBA1B, MUC5B, NQO1, FANCA, TFCP2, RPL23A,
WIPF2, VTI1A, KRT4, ANK2, MAX, CPA6, TUBB6, INSR, ANXA4, TRIOBP, SSR1, MYL6, ARHGAP24, TAF7, LRP1B, SOCS5, PRIM2, RPS3, GAPDH, NR6A1, IQGAP1, APOOL, TMSB10, EIF5, ATP6AP2,
ZCCHC10, APOO, TMCC1, NAA40, ZNF518A, EIF4G1, UBE2R2, HMGA1, ESF1, NUP62, ERC1, DSCAM, EXOC6B, CTPS2, SIPA1L1, TPX2, DCBLD2, GALNT1, ARB2A, ECE1, DSTYK, HELLS, FGD4, GMCL1, MGME1,
DMPK, ATL2, SLC38A10, LITAF, CYB5R3, ALPK1, CAMKK2, ARHGAP18, CKAP4, ZBTB35, CCT4, RAB3B, WDR33, FTO, SERF2, LMNB2, ECSIT, GGA3, SMIM14, HSP90B1, ADAM23, RBL1, ZNHIT1, ZC3H3, PTGES2,
KIF18A, SERPINE1, BCAP29, BSG, PDS5A, CHST11, MAP2K2, TCF20, JMJD8, MED13, AKR1C3, LDHA, GMPS, RCL1, DCBLD1, SRPK2, MCM10, PDZD2, PRSS23, SMIM44, LYRM7, HCFC1R1, EXT1, BCKDHB, RPLP1,
RAD18, DLGAP3, FAM3A, SNX4, MUSK, G6PC3, POLR2L, ZMYND8, RPL39, ALDH3A2, EHD2, DCDC2, KRT19, FAF2, ATF7IP, DDX10, NUCB1, PLIN4, ATP5F1E, LAPTM4B, STAM2, CSNK1G3, RNF13, IDE, PPFIA1,
STK24, ZNF124, CHD6, RPS27A, PTPRM, THAP6, HCFC1, PTPN6, IPO7, SLCO3A1, HIF1AN, EMC10, GULP1, MSRB3, DMXL2, NECTIN2, MLXIPL, BICDL1, KLHL2, PTOV1, RPL30, TGOLN2, ARID2, COX8A, RPL37,
OGDH, GABRE, FADS2, RPS7, PTMA, POLR1A, CELSR2, PRKAR2A, PBK, PA2G4, GNS, CLPTM1, VPS9D1, RASSF8, SF3B3, ALDH3A1, MLLT10, COL5A2, KMT2A, SYS1, CNNM2, TUFM, PSMD2, CUEDC1, KIAA1549,
CMC2, BPTF, ARHGAP35, SETBP1, PRAG1, CCT6A, PCDH9, PRDX5, NRCAM, ABCB8, PDIA3, TBXAS1, PRDX1, GIPC1, KDM7A, TMEM230, RAB11FIP5, CENPE, GOLGA1, CAMK2G, PSPH, CFDP1, NDUFA2, NRIP1, EXOC6

Down-regulated or lower (498):
ABCB7, ABCC3, ABHD12, ABI2, ABTB3, ACO2, ACSL3, AFF4, AFG3L2, AGFG1, AGO2, AHCYL2, AK1, AKAP12, AKAP13, AKAP9, AKT3, ALDH2, ANKRD11, AP1G1, AP1M2, AP2B1, APBB2, ARFGEF1, ARHGAP26,
ARHGAP32, ARHGAP9, ARID4B, ARL15, ARTN, ASAP1, ASH1L, ASPH, ATF7IP2, ATG7, ATRX, ATXN2, ATXN3, AXL, B3GALNT2, BAIAP2L1, BASP1, BAZ1A, BAZ1B, BCAS1, BCAS3, BCL9L, BICC1, BIRC6, BLTP2,
BLVRB, BRAF, BRD3, BTRC, CA12, CADPS2, CALCOCO2, CAMK1D, CAMK2D, CAMSAP2, CAPNS1, CAPZA2, CBFA2T2, CCDC57, CCSER2, CDC42SE2, CDK19, CEP112, CEPT1, CERS6, CHD7, CHD8, CHFR, CLIP1, CLTC,
CMIP, CNKSR3, CNTNAP3, COL4A5, CORIN, CPEB4, CPLX2, CRIM1, CRTC3, CTBP2, CTDSPL2, CTNNB1, CTNND1, CYP24A1, DAPK1, DDX46, DDX50, DEAF1, DENND1A, DENND4A, DGKD, DHRS3, DNAJC5, DNM1, DOCK1,
DOCK5, DYM, DYNC1H1, EEIG1, EGFR, EHBP1, EIF2AK1, EIF2AK2, EIF3A, EIF4B, ELF2, ELMO1, ELP4, EML4, ENAH, ENO1, ENSA, EPB41L5, EPS8, ERBIN, ERC2, ERCC6L2, ESCO1, ETF1, EYA4,
EZR, FAF1, FAM107B, FAM20B, FAU, FBXL2, FBXL20, FBXO11, FBXO16, FCGBP, FGB, FGD6, FLVCR1, FN1, FNDC3B, FOCAD, FOSL1, FOXK1, GART, GDI2, GEN1, GFPT1, GIGYF2, GLIS3, GLS2,
GNB1, GNB5, GON4L, GOSR1, GPATCH8, GPBP1, GPC6, GPCPD1, GPD2, GPR135, GRAMD1B, GTF3C2, GTPBP4, HDAC2, HDLBP, HERC1, HGSNAT, HIP1, HMBOX1, HMGCS1, HNRNPU, HSPA4, IARS1, IBTK, IFT81,
IGF1R, IGF2BP1, IKBIP, ILRUN, IMMT, IP6K1, ITCH, ITGB1, ITGB5, ITSN1, ITSN2, KCMF1, KCTD20, KDM3B, KDM4C, KIF13B, KMT2E, KPNA3, KPNA4, KRT81, KSR1, KYNU, LAMA4, LAMB1, LATS2,
LEO1, LIPH, LLGL2, LONP2, LPCAT3, LPGAT1, LRP6, LRPPRC, LSM14A, LUZP1, LYST, MAP1B, MAP2K1, MAP2K4, MAP4K4, MAP7, MARCHF6, MCU, MDM2, MEF2A, MEGF8, MEGF9, MKI67, MKLN1, MLPH,
MORF4L1, MPZL1, MRPS35, MRTFA, MSI2, MTA3, MTCH2, MTFMT, MTHFD1L, MTMR12, MTUS1, MUC5AC, MYADM, MYO10, MYO1E, MYO9A, MYO9B, MYOF, N4BP2L2, NAA15, NAA38, NAB1, NAP1L1, NBEA, NCOA3,
NCOA7, NCOR1, NDUFA10, NEDD4, NEDD4L, NEDD9, NEMF, NFAT5, NFE2L2, NFIA, NFX1, NHSL1, NINL, NKTR, NPAS2, NPC1, NPEPPS, NPLOC4, NR4A2, NRAS, NRDE2, NRG1, NSMAF, NT5C2, NTRK3,
NUDCD3, NUMB, NUP210, NUP88, OGA, OSBPL10, P4HB, PACS1, PAFAH1B1, PAFAH1B2, PALLD, PAN3, PAPPA, PARD3, PARP4, PCED1B, PCM1, PCNX1, PDE1C, PDE4D, PDE8A, PHF20L1, PIKFYVE, PKN2, PLA2G4A,
PLCB4, PLCH1, PLEC, PLEKHA5, PLEKHA6, PLEKHG2, PLXNA2, POLGARF, POM121C, PPP1R12A, PPP1R12B, PPP1R13B, PPP4R3B, PPP6R1, PRG2, PRKCA, PRKCSH, PRRC2B, PSD3, PSMA4, PSMD1, PTBP3, PTK2, PTPN12, PTPN4,
PTPRG, PTPRJ, PUM1, QSER1, QTRT2, R3HDM1, RAB1A, RAB6A, RACK1, RALGAPA1, RBBP4, RBFOX3, RBM23, RBM26, RBM28, RBM47, RBPMS, RERE, REV3L, RGS20, RHPN2, RIN3, RNF111, RNF115, RNF138,
RNF19A, RNF213, RNF217, RNF34, RORA, RPL23, RPL7A, RPRD2, RPS14, RTN4, SAMD4B, SBF2, SCAI, SEC11A, SEC63, SENP6, SEPTIN6, SEPTIN9, SERPINA2, SFXN5, SHANK2, SIK3, SIPA1L3, SKP1, SLC16A4,
SLC22A3, SLC25A21, SLC35B4, SLC35F3, SLC38A9, SLC3A2, SLC41A2, SLC6A6, SLC7A11, SLC7A5, SLK, SLTM, SMAD3, SMARCA1, SMC6, SMOC1, SMURF2, SNX13, SOX4, SPAG9, SRBD1, SRGAP1, SRRM2, SRSF10, STRN3,
STT3B, STX5, STX8, SYMPK, SYT17, TAB2, TACC2, TAF1, TBC1D22A, TBC1D8, TBC1D9B, TBK1, TCP11L1, TEAD1, TFB1M, TFPI, TFRC, THADA, THOC2, THSD4, TLE1, TLK1, TM4SF1, TM4SF4, TMED3,
TMEM131, TMEM192, TMEM41B, TMEM87B, TMOD3, TNPO1, TNRC18, TNS3, TNS4, TPD52, TPM4, TPR, TRA2A, TRAK1, TRAPPC10, TRIM56, TRPC4AP, TRPM7, TSKU, TTC28, TTC7A, TTI1, TTLL10, TXN2, TXNRD1,
UBAC2, UBE2E1, UBE2G1, UBE2N, UBE4B, UBR1, UBR4, UPF1, URI1, USP32, USP36, VDAC2, VEZT, VKORC1L1, VMP1, VPS45, WDR12, WWC1, XPO1, XPR1, XRCC5, YAF2, YAP1, YARS1, YTHDC1,
YWHAE, YWHAQ, YWHAZ, ZBTB20, ZBTB38, ZCCHC7, ZCCHC8, ZFAND5, ZFAND6, ZFP36L1, ZFP36L2, ZFX, ZKSCAN1, ZMYM2, ZMYM4, ZMYM5, ZNF146, ZNF207, ZNF33A, ZNF394, ZNF609, ZNF638, ZSWIM6
